Organism: Homo sapiens
Source: Enrichr library LINCS L1000 Chem Pert
Set type: genes differentially expressed after treatment with a drug or compound
Resource: https://clue.io/

Up-regulated or higher (204):
GPER1 BAP1 SPPL2B GADD45A MELK CAPN9 GRM1 SRPK3 CCNL1 DHRS12 ZNF593 ACTN2 BFSP2 FSHB RFX1 C3orf36 TRIM2 ATXN2L COQ8A CDKN2A FBXO24 FRMPD1 AMACR DUSP1 CD3E
ATP6V0A2 PODXL IGHM COL1A1 DAG1 MPC2 COL18A1 PLS1 HSPH1 FOXO4 EPHA3 BEST2 DDX52 MBNL2 CA12 DCLK1 CUL4A APAF1 ACTN1 ISOC1 DSG2 LST1 ACTG1 ALAS1 ALAD
CRH CEP68 ETV2 CREM HIGD1B NAXD ARL4C CORIN SIKE1 FAM182B CRISP1 SQLE PLXDC1 FAM168B FGF23 CUL4B SLC38A6 AKR1C2 CXCL10 MLLT11 SLC30A10 ZNF586 ALDH7A1 APOE SLC35F6
ALOXE3 TRIB3 SLC22A1 LOC220594 FGF8 CA5BP1 CACNA1D LAMA3 ALG8 VCAM1 DCUN1D4 CAT CAPZB CFH ALOX15 CCDC144A FBXL14 PACSIN3 CASQ2 GUCY1B1 CPNE6 DNMT3L COPZ2 HERC6 STK10
TEDC2 ADH5 PLXNB1 DNAH3 DKK3 GMFB EVA1B FOSL2 TRIM13 APBB2 ALDH1B1 DECR2 ACOX3 HNRNPH2 ARIH1 SOD2 CAPN10 ADD3 ACTC1 CCNA1 CLEC16A AMT PHGDH CTNNA1 DICER1
AKAP1 C1orf35 CALM1 KIT ARHGAP28 SRGN ABR C6orf120 SRC GALC FBXL6 RPL18 SLC3A2 CCNA2 AKAP8L CENPC IGFBP6 GHR AKAP10 CXCL11 AIRIM GGA1 EPOR GTF2H3 RFPL2
DST POLG2 EFNA3 CCT6A EML3 DNASE1L3 CCND2 CBLL1 PRCP APBA1 SDHAF3 RNH1 DLG2 ZNF451 KYAT3 MAP3K7CL BIRC2 C11orf71 SLC14A2 KIAA0753 AGPAT1 C5 CHIT1 RETREG2 VWA7
CPN2 FOXC2 BSPRY ANKRA2 TEF TJP1 PIN1 ADCK2 DMTN GNAI3 ELK1 IKBKB EZH1 TAF9B GALR2 POP5 NREP FYN CCDC59 DPM2 DLK2 ESRRA ANXA11 PLXNA1 SMARCA4
BAX ANAPC5 PPIG AMHR2

Down-regulated or lower (103):
- NRIP3 (nuclear receptor interacting protein 3)
- PSMD10 (proteasome 26S subunit, non-ATPase 10)
- BTN3A3 (butyrophilin subfamily 3 member A3)
- HR44
- CEP57 (centrosomal protein 57)
- AK4 (adenylate kinase 4)
- BEX4 (brain expressed X-linked 4)
- BMP4 (bone morphogenetic protein 4)
- OR7C1 (olfactory receptor family 7 subfamily C member 1)
- ALX3 (ALX homeobox 3)
- CYTH1 (cytohesin 1)
- GOLPH3 (golgi phosphoprotein 3)
- CDK5RAP3 (CDK5 regulatory subunit associated protein 3)
- MST1R (macrophage stimulating 1 receptor)
- RABEPK (Rab9 effector protein with kelch motifs)
- ARID4B (AT-rich interaction domain 4B)
- BAHCC1 (BAH domain and coiled-coil containing 1)
- ATP2B3 (ATPase plasma membrane Ca2+ transporting 3)
- CYP2A7P1 (cytochrome P450 family 2 subfamily A member 7 pseudogene 1)
- RFX5 (regulatory factor X5)
- CTRB2 (chymotrypsinogen B2)
- FGA (fibrinogen alpha chain)
- IL15 (interleukin 15)
- EXOSC4 (exosome component 4)
- ATP2B1 (ATPase plasma membrane Ca2+ transporting 1)
- CTRL (chymotrypsin like)
- ZNHIT6 (zinc finger HIT-type containing 6)
- STAT5B (signal transducer and activator of transcription 5B)
- ACTR5 (actin related protein 5)
- HFE (homeostatic iron regulator)
- PGGT1B (protein geranylgeranyltransferase type I subunit beta)
- KCND3 (potassium voltage-gated channel subfamily D member 3)
- FAM153A (family with sequence similarity 153 member A)
- NPRL2 (NPR2 like, GATOR1 complex subunit)
- LRP3 (LDL receptor related protein 3)
- CLCNKB (chloride voltage-gated channel Kb)
- GPATCH1 (G-patch domain containing 1)
- ZNHIT3 (zinc finger HIT-type containing 3)
- PPM1H (protein phosphatase, Mg2+/Mn2+ dependent 1H)
- ZNHIT2 (zinc finger HIT-type containing 2)
- DDIT4 (DNA damage inducible transcript 4)
- ZNF787 (zinc finger protein 787)
- GTF2H5 (general transcription factor IIH subunit 5)
- NUS1P3 (NUS1 pseudogene 3)
- GAS2 (growth arrest specific 2)
- TUBB6 (tubulin beta 6 class V)
- NALF1 (NALCN channel auxiliary factor 1)
- COL6A1 (collagen type VI alpha 1 chain)
- LOC100170939
- OXA1L (OXA1L mitochondrial inner membrane insertase)
- CRIM1 (cysteine rich transmembrane BMP regulator 1)
- HS6ST1 (heparan sulfate 6-O-sulfotransferase 1)
- LOX (lysyl oxidase)
- ZNF783 (zinc finger protein 783)
- CALML5 (calmodulin like 5)
- FBXO28 (F-box protein 28)
- DKK3 (dickkopf Wnt signaling pathway inhibitor 3)
- MYO1F (myosin IF)
- IL16 (interleukin 16)
- FKBP1A (FKBP prolyl isomerase 1A)
- ASMT (acetylserotonin O-methyltransferase)
- NIPSNAP1 (nipsnap homolog 1)
- ASGR1 (asialoglycoprotein receptor 1)
- NUSAP1 (nucleolar and spindle associated protein 1)
- FHL1 (four and a half LIM domains 1)
- FBXO42 (F-box protein 42)
- JMJD6 (jumonji domain containing 6, arginine demethylase and lysine hydroxylase)
- LPGAT1 (lysophosphatidylglycerol acyltransferase 1)
- ZNF148 (zinc finger protein 148)
- AGER (advanced glycosylation end-product specific receptor)
- HAVCR1 (hepatitis A virus cellular receptor 1)
- GAPDH (glyceraldehyde-3-phosphate dehydrogenase)
- RPAP1 (RNA polymerase II associated protein 1)
- DCAF8 (DDB1 and CUL4 associated factor 8)
- TLE6 (TLE family member 6, subcortical maternal complex member)
- FXYD7 (FXYD domain containing ion transport regulator 7)
- SH3BP5 (SH3 domain binding protein 5)
- IFNA14 (interferon alpha 14)
- CDX1 (caudal type homeobox 1)
- MTCL1 (microtubule crosslinking factor 1)
- GPR137 (G protein-coupled receptor 137)
- HUNK (hormonally up-regulated Neu-associated kinase)
- FAM149B1 (family with sequence similarity 149 member B1)
- GAL (galanin and GMAP prepropeptide)
- LILRB3 (leukocyte immunoglobulin like receptor B3)
- PRR15L (proline rich 15 like)
- RECK (reversion inducing cysteine rich protein with kazal motifs)
- DAXX (death domain associated protein)
- DMAC2L (distal membrane arm assembly component 2 like)
- ADD3 (adducin 3)
- TCERG1 (transcription elongation regulator 1)
- DTNA (dystrobrevin alpha)
- IFNGR1 (interferon gamma receptor 1)
- HILPDA (hypoxia inducible lipid droplet associated)
- SMNDC1 (survival motor neuron domain containing 1)
- CEP43 (centrosomal protein 43)
- COLQ (collagen like tail subunit of asymmetric acetylcholinesterase)
- CDKN1C (cyclin dependent kinase inhibitor 1C)
- B3GALT1 (beta-1,3-galactosyltransferase 1)
- ID4 (inhibitor of DNA binding 4)
- VPS26C (VPS26 endosomal protein sorting factor C)
- ADGRE3 (adhesion G protein-coupled receptor E3)
- ZNF79 (zinc finger protein 79)

Set: CPC008 HT29 6H-vorinostat-10.0
